Dot1l DELETION mouse GSE25911 sample 454
Mus musculus, Enrichr library Gene Perturbations from GEO

Study: GSE25911
Set type: genes differentially expressed after knockdown, knockout, mutation or overexpression of the named gene
Resource: http://www.ncbi.nlm.nih.gov/geo/

Up-regulated or higher (300):
1110038B12Rik, 1700012D01Rik, 5830408B19Rik, Acp3, Actb, Actg1, Actr3, Adrm1, Ahnak, Alcam, Aldh2, Alox5ap, Anapc13, Anp32b, Anxa1, Anxa2, Anxa3, Aprt, Arhgap11a, Arhgdib, Arln, Arpc2, Arpc3, Arrb2, Asah1,
Asnsd1, Atf1, Atp5f1b, Atp5mc3, Atp5pb, Atp6ap2, Atp6v1d, Atxn1l, B4galt6, BC018473, BC100530, Bcl2a1d, Bhlhe40, Bnip3l, C3, C5ar1, Ca4, Calm1, Camp, Ccdc125, Ccl6, Ccng1, Cd177, Cd24a, Cd300lf,
Cd52, Cdc123, Cdkn1a, Ceacam1, Ceacam10, Cep19, Chi3l1, Chil3, Chkb, Cited2, Ckap4, Clec4a2, Clec4n, Clint1, Clta, Cnn2, Cox7a2, Cpa6, Csf2ra, Cst3, Cstb, Scp2, Ctse, Ctss, Ctsz,
Cyb5r4, Cybb, Cytip, Dbi, Dctn6, Ddx39a, Dhx15, Dmxl2, Dstn, Dynlt1a, Edf1, Eif3g, Elane, Elovl5, Eno1, Eno1b, Etfa, F13a1, Fads1, Fbxl14, Fcgr2b, Fcgr3, Fcnb, Flna, Frrs1,
Ftl1, Ftl2-ps, G6pd2, G6pdx, Gdi2, Gfi1, Ggta1, Gm16374, GM20249, Gm2897, Gm3373, Gm4354, Gm6402, Gm9790, Gmnn, Gpi1, Gpx1, Gpx3, Gyg1, H1f0, H2bc13, H2bc4, H3f3b, H3f5, Hexb,
Hmgb2, Hmgn2-ps1, Hpf1, Hsd11b1, Hsp90b1, Idh1, Ifitm2, Ifitm3, Igfbp4, Igsf6, IL1F9, Il1r2, Inhba, Itgb2, Itm2b, Jdp2, Klf6, Kpna2, Lamp1, Lamtor2, Lbr, Lcn2, Ldlr, Lgals3, Lilrb4a,
Lipg, LOC100503721, Lrg1, Lrrfip2, Ltf, Ly6c1, Lyz1, Lyz2, M6pr, Mcemp1, Mcl1, Megf9, Mgst2, Mmp8, Morc3, Mpeg1, Mpo, Mreg, Ms4a3, Msrb1, Mt2, Psap, Mtus1, Mxd1, Mxi1,
Myl12b, Myl6, Ncf1, Ncf4, Ndufb3, Ndufv3, Ngp, Npepps, Nrep, Nudt3, Nudt4, Olfm4, P4hb, Pcbd2, Pdcd6, Pfn1, Pgd, Pgk1, Pglyrp1, Pilrb1, Pin4, Pkm, Plac8, Plin2, Plp2,
Ccn3, Pnp, Pnp2, Pram1, Prdx5, Prdx6, Prickle3, Prom1, Cap1, Prtn3, Psmd14, Psmd5, Ptgs1, Ptma, Ptpn1, Pxylp1, Pygl, Rap1b, Rasl11b, Rflnb, Rhob, Rhou, Rnase2a, Rnaset2b, Rogdi,
Rpia, Rpl13, Rpl17-ps10, Rpl23a, Rpl24, Rpl3, Rpl7, Rpl7-ps8, Rpl7a, Rps26, Rrm2, S100a10, S100a11, S100a4, S100a6, S100a8, S100a9, S1pr4, Scd2, Sem1, Serp1, Sh3bgrl3, Sirpa, Slc2a3, Slc40a1,
Slc43a2, Slc71a2, Snhg3, Snrpe, Sorl1, Spint1, Sptssa, Srp19, Srp9, Stard4, Stfa2l1, Stfa3, Sun2, Surf6, Tab2, Tbc1d8, Tfrc, Tgfbi, Tgm2, Thbs1, Timm23, Tipin, Tkt, Tma7, Tmbim6,
Tmed2, Tmem154, Tmem40, Tmsb4x, Tnfaip2, Tnfaip8, Tnfrsf1b, Tnfsf13, Lcp1, Trappc2l, Trappc6b, Trem3, Trp53inp1, Tuba4a, Upf3a, Uqcc5, Uqcrh, Utp3, Vamp8, Vasp, Vdac2, Vim, Wfdc21, Ypel5, Ywhah

Down-regulated or lower (300):
1810009A15Rik, 2310035P21Rik, 3010003L21Rik, 5830411K21RIK, 5930433N17Rik, A130088B03Rik, Adam17, Ahcy, AI314180, Ak2, Akap13, Ankrd24, Anp32e, Apobec3, Arfip1, Arid1b, Arl6ip4, Atp5pd, AU020206, AY036118, Baz2b, BC064078, BC094435, Bcl2, Bex3,
Bptf, Brip1os, C78878, Calm2, Ccar1, Ccdc59, Ccl9, Ccz1, Cd33, Cd53, Cd93, Cdk4, Cdk6, Cdkn2c, Cetn3, Cgnl1, Chaserr, Chd2, Chd9, Chlsn, Chst13, Chsy1, Clec2i, Cmtm7, Cnih1,
Cntd1, Commd1, Copb2, Dctpp1, Dcun1d1, Deptor, Dhdh, Dnajc10, Drosha, Dvl1, E330020D12Rik, Eef1akmt2, Eef2, Eef2k, Eif3c, Eif3e, Eif3f, Elavl2, Elp2, Emb, Eny2, Erbin, Erdr1x, Ero1a, Etfb,
Eya1, Fabp4, Fabp5, Faf1, Fam111a, Fancg, Fen1, Fhip2b, Fip1l1, Fkbp3, Fnbp1l, Fnta, Fosl2, Frat2, Frg1, Furin, Fus, Fut8, Gatd1, Gbp3, Gbp7, Gdpd3, Gdpgp1, Gm10268, Gm10335,
GM19420, Gm2710, GM3601, Gm4076, Gm5643, Gng10, Gng12, Golph3l, Gpatch4, Gstp1, Gvin1, H2-K1, H2-T23, H2aj, H4c3, Hdac2, Hectd1, Hif1a, Hmgb1, Hmgb1l, Hnrnpa1, Hnrnpa3, Hnrnpab, Hnrnph3, Hnrnpu,
Hoxa10, Hoxa3, Hoxa9, Hpgd, Hprt1, Hspa2, Hsph1, Ifi209, Ifitm1, Ikzf2, Il17ra, Ints5, Itga6, Ivns1abp, Jmjd1c, Kcnq1ot1, Klhl5, Ldlrad3, Leng8, Lgals1, Lman1, Lmo2, LOC100504128, LOC100504949, LOC100505173,
LOC630855, LOC75771, Lratd2, Macroh2a1, Malat1, Man2a2, Mars1, Mbnl1, Mef2c, Megf8, Mettl14, Mgat5, Milr1, Morf4l2, Mpnd, Mrpl12, Mrpl18, Mrpl33, Mrpl39, Mtln, Mtres1, Muc13, Mycn, Myef2, Myl10,
Mylk, N4bp2, Nars1, Ndufa13, Ndufa2, Ndufa5, Ndufb7, Ndufc1, Neat1, Nedd4, Nktr, Nnt, Noc2l, Nop56, Nop58, Nudt16l1, Nutf2, Parp9, Pdcd4, Pet100, Phgdh, Phkb, Pim1, Pink1, Pnn,
Ppid, Ppp1r10, Ppp1r14c, Pqbp1, Prelid3b, Prpf19, Psat1, Psmb3, Psmb8, Psmb9, Ptges3, Qdpr, Rbmxl1, Repin1, Rhoj, Zfp36, Rnf217, Rpl11, Rpl13a, Rpl18, Rpl26, Rpl27a, Rpl28, Rpl31-ps12, Rpl31-ps17,
Rpl35, Rpl36, Rpl36a, Rpl39-ps1, Rpl41, Rplp2, Rpn1, Rps12, Rps14, Rps16-ps2, Rps18-ps6, Rps20, Rps27rt, Rps29, Rps3a1, Rpsa, Rsl24d1, Runx2, Sars1, Scaf4, Sdhaf1, Sec61g, Selenow, Sell, Sephs2,
Serpinf1, Set, Sf3b1, Sfpq, Sgk3, Shmt2, Six1, Skap2, Slc39a6, Slc44a2, Slpi, Smg7, Smim14, Snord104, Snx2, Speg, Ssb, St8sia4, Steep1, Tax1bp1, Tcp1, Tes3-ps, Tifab, Tmed9, Tmem109,
Tmt1a2, Trim59, Ttc13, Tuba1b, Tyw5, Ube2a, Ubxn1, Ugdh, Uprt, Usp47, Vapa, Vcp, Vkorc1, Vmp1, Vps33b, Wdr3, Wfdc17, Wsb1, Xist, Ywhae, Zbtb18, Zbtb38, Zcchc9, Zcrb1, Zfp422
